Organism: Homo sapiens
Source: Harmonizome dataset LINCS L1000 CMAP Chemical Perturbation Consensus Signatures
Set type: small molecule perturbation
Association: gene-small molecule associations by differential expression of gene following small molecule perturbation
Measurement: gene expression by L1000 assay

Increased expression (197):
UBE4A LPGAT1 CADPS2 GDF15 PLEKHM1 ELF4 PTGER4 HECTD4 RNF6 ZNF443 PCTP BHLHE41 RRAGC BAMBI GARS1 ZNF506 SLC35A2 SRSF11 MYCBP2 RPA1 CSPP1 ZNF768 SASH1 AIFM1 DAG1
STX3 MPZL1 CREB5 GGNBP2 RAI2 SGPL1 LPIN2 TLE4 CLDN10 ATXN7 WIPI1 TMCC2 MTMR3 PIK3C2B PTPN1 CRAT KAT6A HERC5 ASRGL1 WIPI2 SHCBP1L TRIM33 GAREM1 TPT1 CDS1
POU2F1 TRIM66 SP2 EP300 ASAH1 DYNC1H1 MAN2B2 HERC2 CILP LAT2 FRMD4B FBXO21 FOXO3 HOXC6 RALGPS1 CYFIP2 GPR157 HIVEP2 RNF19B FOXO1 IRF4 APOD SNRK RETREG2 SLC7A8
CPNE3 ZNF432 SETD1B GPR137B SEMA5A ATG2A TTC19 INSR INSIG1 SPINT1 ADGRG2 NSF KIF3A TRIM62 MAP3K8 SEPHS2 SMARCD2 PCSK5 BACH2 PCMT1 DCP1A SLC9A6 SYNJ1 FOXJ2 PPP1R9A
DSTYK GM2A FOXJ3 GMPR RNMT MKNK2 OVGP1 RPRD2 TMF1 CHD8 TUT7 MYCL SECISBP2L ST6GALNAC5 WDR44 ZNF629 DUSP4 TNFRSF10B SERPINA5 MARCHF8 PLLP PIP4K2C IP6K1 CCR2 SLC24A3
SETD2 WDR26 FAAH FARP2 FDFT1 ZNF592 ABCF3 SPAG1 LAMP3 PTPRE ANKRD10 ATP6V1B2 ZNF304 TNFSF13B SQOR SYT11 HERC6 MTFR1 ADAMTS1 NCOA6 MAN2A2 OSR2 FAXDC2 EPB41L3 GRAMD1C
DCAF11 KIAA0040 ETV5 QPCT ABCA5 LIMK2 GPR143 LYPD1 ARHGEF7 CHSY1 NPC1 ZNF337 ZNF419 C21orf91 DMTN LRRC40 HECA REN NFAT5 USP9X TGFBR3 HOOK1 RELN WIPF2 NRIP1
CCNG2 CUX1 PEG10 CD200 BLCAP ZNF222 AKAP3 RGL1 ELAPOR1 SLC30A1 PIM2 SLC61A1 CSNK2A2 EPOR HERC1 CEP57 LONP2 C2CD2L DAAM1 ZBTB43 CNPPD1 MED23

Decreased expression (287):
NREP, H2BC14, WDR12, CAPZB, ZC4H2, KPTN, S100A4, CALML3, CA5A, KCNC4, H3C1, PITX1, BID, B4GALT1, PAM16, HTR7P1, CNBP, NHERF2, CRYBA1, GKN1, KLHDC3, SMYD3, H2BC17, PKP1, METTL16,
DLEU1, MRGBP, CACNA1F, H1-4, MTRF1L, PDE6H, KRT37, OR10C1, PCGF1, POU4F3, FOXC2, HOXA4, TIMM8A, TLX3, TUB, SCARB2, CRX, F12, PRR4, KREMEN2, RARA, TAF7L, CACNA2D1, APBA1, ATRAID,
NKX3-2, BMPR1B, IGFBP4, LRIT1, OTUD7B, S100A7, ADK, PTMS, SRSF7, MRPS18A, GLIPR1, GGCX, NUP160, DCAF17, MTSS2, GAST, CHRNA4, LPO, TBX5, CCAR2, SPRR1A, HACD1, COL19A1, KRT24, PRORP,
NUDT3, MTNR1B, GLRA1, TFAP2B, MYL9, SSB, COL4A2, MAGEC3, GLP2R, ANP32A, NRAP, FOXE1, PNO1, DDX51, CYP3A43, RBBP9, MED20, HEMK2, DDX47, HIVEP3, NEUROG2, AMELY, CWF19L1, KCNH1, CCDC88C,
TIMM50, SLC25A15, PRR16, EFNA2, MRPL2, RYK, FZD7, PCDHGA1, ABCB11, MLLT1, MRPS18C, FOXL1, DUSP1, TGFB1, AFF3, LLPH, DCC, C5AR2, SLC2A4RG, CDCA3, FOXB1, PLEK2, BMP10, MRPL9, RHBDL1,
TAF1C, H1-5, CZIB, PAX7, PIAS2, IMPG2, ENSA, GZMM, TCP10L3, BFSP1, OMP, GPATCH4, ST8SIA2, MTPAP, ASB9, FABP5, XRCC4, UFC1, CHMP3, STX2, NEUROD4, SNHG3, VASP, KRT13, PUS7L,
KRT16, ELN, GUCY2D, ANAPC13, CA14, SPRR1B, MUSK, TRIM3, CCNK, COL13A1, CAMK1G, GART, CALML5, SLC25A42, SNTG2, LMO1, HSPB6, NDUFA2, RGS19, RXFP3, SYNCRIP, SSTR1, POU1F1, RGR, LBX1,
SARDH, RPE65, HOXA2, PIH1D1, IL17RC, MLLT11, ANXA6, CCL16, SEC14L2, SSBP2, BFSP2, F2RL2, ID3, CAVIN1, SLC29A1, GCGR, NOL10, RAB40C, MRPS18B, AIMP1, KRT12, GRWD1, ABCC6, EDA2R, DHODH,
MXRA8, PGC, PAX3, LLGL1, GRIK3, SZRD1, ERN1, KLF15, SAGE1, ZNF343, CACNG2, TTC31, PSRC1, YME1L1, UTS2, CACNA1E, DDR1, DDX31, EHMT1, ENTR1, HTRA1, GPR25, SH3TC1, MPDU1, EDN2,
AKT2, PRDM8, SLC14A2, TPM4, PLEKHH3, NCR3, DNMT3A, SLC27A5, UCKL1, CEACAM6, GJB4, AKIP1, DRG2, OPRM1, HACD3, PRKAR1B, JUNB, EML4, RORC, PMF1, SLC4A10, TTLL4, FXYD6, SPRR3, GTF2A1,
KLK15, CABP2, SHANK1, PMCHL1, MIS18A, KCNE1, MCRS1, NR2C2, AK2, RPS6KA6, PROC, GRK2, HOXA7, APOF, PDSS1, GRHPR, BRIX1, EN1, COL8A1, ADRB1, MBL2, ELOA2, SLC13A2, ONECUT2, NOP16,
PHACTR2, WDR3, GRTP1, BYSL, CDY1, ZNF614, NELFCD, EIF2B3, B3GALT1, SCRT1, H2AC13, AKR1D1

Gene list: BRD-K29138092
